Set: BRD-A18725729_2-[(chloroacetyl)(4-chlorophenyl)amino]-N-cyclohexyl-2-(4-methoxyphenyl)acetamide_A549_6.0_h_10.0_um
Species: Homo sapiens
Database: Harmonizome dataset LINCS L1000 CMAP Signatures of Differentially Expressed Genes for Small Molecules
Set type: small molecule perturbation
Association: gene-small molecule associations by differential expression of gene following small molecule perturbation
Measurement: gene expression by L1000 assay

Increased expression (102):
ACAN, CASP10, SST, SMTN, CXCL8, CBS, ARG2, TSC22D3, DUSP1, PAPSS2, SLC38A1, LCN2, ABAT, EMILIN1, CTTN, CLEC2B, HSPA6, EMP2, EGR1, CLIC4, AMDHD2, MZB1, BNIP3L, IL13RA2, MARCHF6,
CLEC10A, FOXO3, GMFG, VAMP1, TIMP3, NCAM1, GPNMB, PLOD2, ZNF423, SCN3A, CBLB, ASS1, PRG2, EFS, CHI3L1, STC2, FOS, NDRG1, FN1, G0S2, DDR2, NR4A1, KYAT3, HSPA1A, DUSP2,
ST18, OGT, NXN, MFAP5, PLPP3, SLC75A1, KDM6B, FOSB, CHST15, EIF1, QPRT, COXFA4L2, CCL20, 1060P11.3, JUN, NDNF, ARHGAP25, APOD, CPE, PTGS2, AZGP1, PGF, VEGFA, ATF3, MMP9,
INSIG1, ZC3H12A, SRPX, HK2, SNX7, NFIL3, DMTF1, CTSZ, CTSK, SNAI2, SCD, DDIT4, MEF2C, PDGFRA, CXCL13, BRD4, KDM3A, TCF4, ALDH7A1, MYL9, COL9A2, PLVAP, ENPP2, HMOX1, WSB1,
PXDN, ATP2A3

Decreased expression (98):
ACSL5 ADO AKAP7 ALDH2 AP1S2 AQP3 ARF3 ARL6IP5 ATP6V0E2 BAMBI BDNF CAST CCL2 CD59 CDC25A CDH2 CFLAR CLU COCH CRIP1 DEFB1 DKK1 ELP1 ENC1 FZD7
GABRP GADD45B GOLGA7 GRB14 H2AC25 HOPX HOXA5 HOXB2 ID2 IDS IRS2 KRT7 LBH LEF1 LIG1 LMO2 LY75 MED1 MET MMP7 NACC2 NAT1 NCKAP1L NEDD9 NPY1R
NRIP1 NTS OXTR PATZ1 PDLIM5 PIK3C2B PIP4K2B PLA1A POLE3 POLG2 POP4 PPP2R1B PPP3CA PRKCA PRORP PRPF4 RAD23B RAD51C RARRES1 RASSF2 RHCG RPS6KA1 RRP1B RRS1 S100A10
SACS SERPINB9 SERPINE2 SLC27A2 SLCO1B3 SPARC TCIM TCN1 TESC TMF1 TMX4 TNFSF10 TOMM70 TRIM22 TRIM32 UCHL1 UPK1B URI1 VCAN VEZF1 WFDC2 ZBTB18 ZNF185
